Ftsec Ft190 Ft194 Shrna GSE122237 1
Homo sapiens, Enrichr library RNAseq Automatic GEO Signatures Human

Study: GSE122237
Set type: genes differentially expressed between conditions of a GEO RNA-seq study

Up-regulated or higher (250):
FANCG, TSC22D1, MELK, CLNS1A, EGR1, CNNM4, PUM3, ADH5, PIDD1, TPP2, NDUFS8, NXF1, SIGMAR1, ZNF853, TIMM8B, MED17, PPP1R26, CDIP1, DOK5, ASTN1, IRF5, RABEPK, TMEM216, RCL1, GANAB,
ZNG1E, MRPS31, ZNF215, CTSC, RANBP6, RFC3, FOXL2NB, EML3, UQCC3, HRCT1, NAA35, LRRC4C, PDK3, CXCR4, RABGAP1, ACAD11, ABCA7, MTAP, GRIN3A, PLAA, HSDL2, ZBTB26, CXCL16, CAMSAP1, AK3,
NUMA1, EXOSC8, SPATA13, WDR74, CENPV, CALCRL, PPL, ZDHHC1, KCNH1, PSD4, FOXE1, SAC3D1, FOXL2, CRAT, MTND2P28, CADM4, ZBTB2, PRPF19, ABCB6, APBB1, MIPEP, MRPS2, DBNDD1, RRM1, RASL10B,
TMEM268, DNLZ, COQ2, SYK, NAA16, DCLK1, NFX1, WHRN, HOXC11, TDRP, PIH1D2, TAF1D, AJAP1, MRPS31P5, CDCA5, REEP1, NKAPD1, FAM111B, RBM4, SET, RBM18, ERI1, RTN3, RNF20, NAXD,
DCHS1, LRFN4, CPS1, MAP4K2, GARNL3, SORD, UBXN2B, USP28, ABCC4, TMEM203, DMTN, FNBP1, ENDOG, IGHMBP2, BRCA2, RAB38, TEX30, PACSIN3, ELP1, PRPF4, TMEM123, CA2, SMIM19, PTGR1, PPP2R2B,
PRAF2, MALL, INPP5E, DTNB, ZNF532, EVPL, STOML2, AGTPBP1, WNK2, MFHAS1, CAAP1, COG3, MST1, MTA2, ARHGEF25, PKN3, TPCN2, CLK4, IL6R, TTC9C, STXBP2, UHRF2, HNRNPUL2-BSCL2, CEP78, TRIM46,
SPATA24, SCAI, NALCN, WDR31, DHRS12, NAIF1, TRAF5, EEF1G, SGPP2, DMKN, KHK, ZFP37, HDHD3, PRAG1, SYNGR3, TRIB2, DPH7, SIAH3, FAM76B, GALT, SVEP1, GLE1, PHF19, C1orf116, HIKESHI,
PDGFD, ECHDC2, AKNA, MCIDAS, SUSD3, LYPD1, PARD6A, PARD3B, ECPAS, NUP188, RNASEH2B, TP53, ALAD, UBXN1, TMEM25, CTSV, FZD3, KAT5, MNS1, NSMAF, MRPL48, BRD3OS, PSIP1, DNAJA1, H2BC18,
CEND1, CNTLN, CCDC106, UNC13B, SLITRK1, FEZ1, NEK6, IL11RA, LDLRAD3, AIP, NINJ1, CPSF7, WASF3, IGF1R, KIAA1958, NUDT7, ALMS1, TUT1, SLC3A2, CARNMT1, IFNGR2, PTGES2, WSCD1, VSIR, DLG3,
BRD3, NDUFV1, DAB2IP, TM7SF2, C11orf98, CCNA1, FNBP4, RFNG, ZNF354A, HID1, COL18A1, N4BP2L1, CREBZF, NR1H3, ERMAP, CNTNAP3P2, EXOSC2, FGFBP1, C3orf70, CYB5D2, CEP295, PLPP3, ZBTB34, DDX31, MEIOB

Down-regulated or lower (250):
ABCF2, ACTB, ACTN1, AKAP9, AMZ1, ANAPC13, ANKIB1, AP1S1, ARF4, ARF6, ARHGAP31, ARHGEF6, ARMCX3, ARPC3, ASPH, ATF6B, ATP6V1D, ATP6V1F, BAIAP2L1, BAZ1B, BCHE, BICDL1, BRAF, BRWD1, C10orf88,
C1GALT1, C1orf21, CACNA2D1, CALD1, CALHM5, CALR, CALU, CBL, CCDC28A-AS1, CCN1, CCND3, CCRL2, CD274, CD68, CDC42, CDC42BPB, CDK14, CDK6, CDV3, CEMIP2, CH507-42P11.8, CHPF2, CLDN12, COG5, COPG1,
CRCP, CREB3L2, CREB5, CROT, CSRNP3, CUBN, DAB2, DICER1, DMBT1, DNAJC30, DNAL1, DNMBP, DOK1, DOK7, DUSP22, ECSCR, EIF4H, EMC1, ENTPD7, EPDR1, EPHA3, FAABTP, FAM133B, FAM199X, FASTK,
FKBP14, FNDC3B, FSCN1, FSTL1, GALC, GALNT3, GASK1B, GATAD1, GCNT2, GFPT1, GGCX, GLIPR1, GLRB, GNB2, GNG11, GNPNAT1, GPC4, GPR45, GREB1, HERPUD1, HIVEP1, HSBP1, HSPA13, HSPA8, HTR1F,
IGF2BP3, IMPDH1, ITGB1, KBTBD11, KCNJ6, KCNK6, KCTD7, KDELR3, KIAA0319L, KLC1, KLHDC10, KRIT1, KRT8P14, L1CAM, LARP4, LFNG, LIMK1, LMTK2, LOX, LOXL3, LRP12, LSM8, MAN2A1, MAP3K9, MAP4,
MBNL1, MET, MICB, MIGA1, MSN, MTPN, MXRA7, MYPN, NALF1, NAPG, NCEH1, NECAP1, NECTIN3, NFRKB, NTM, OAT, OPHN1, OTOGL, P4HB, PAFAH2, PALLD, PAPSS2, PCBP3, PCDHGA2, PCDHGA4,
PCDHGC3, PCNX4, PDAP1, PHTF2, PINK1, PLEKHB2, PLOD1, PLS3, PLXNA4, PNMA2, POFUT2, POM121, POM121C, PTPN12, QKI, RAC2, RAI14, RAP2B, RASA2, RCC1L, RDH11, RELN, RETREG1, RGL1, RHEB,
RP1-152L7.5, RP11-529A4.4, RSBN1L, RTL8B, SAMTOR, SBDS, SBDSP1, SDC3, SEC23IP, SEC24C, SEMA3C, SH3BGRL3, SLAMF8, SLC20A1, SLC2A1, SLC2A13, SLC35B2, SLC35F5, SLC39A7, SLC4A7, SMIM30, SNAP23, SND1, SNX4, SRGN,
SRPK2, SSBP3, STX1A, STYK1, SUMO3, SYNJ2BP, SYPL1, SYTL1, TAF5L, TBC1D8B, TBL1XR1, TBL2, TERT, TFPI, TGFB2, THAP5, THBS1, TMEM144, TMEM167B, TMEM178B, TMEM243, TMEM248, TMEM263, TMEM51, TMPPE,
TMSB4X, TNFSF10, TNFSF4, TNFSF9, TNKS2, TPM1, TPST1, TRAM2, TTN, TUBA1C, TULP3, TXNDC5, UBASH3B, UBE2G2, VEGFC, VIPR1, WIPI1, WNT5B, YWHAG, ZFAND3, ZFYVE26, ZKSCAN5, ZNF322, ZNF687, ZYX
